Organism: Homo sapiens
Source: Harmonizome dataset Tahoe Therapeutics Tahoe 100M Perturbation Atlas
Set type: drug perturbation
Association: gene-drug perturbation associations by differential expression of gene following drug perturbation
Measurement: gene expression by RNA-seq

Increased expression (100):
EXT1 SLC12A2 MT2A KLF5 LMO7 MYO1E ONECUT3 HSPA8 PTPRK MT1E PARD3B POF1B FAT1 ATXN1 RPLP1 RAD51B ZBTB20 NAB1 NEBL SAMD4A PPP3CA UNC13B CCSER1 CADPS2 ASPH
EGFR KRT8 SMYD3 CADPS TRAPPC9 STXBP5 CUX1 TAS2R14 FAF1 PATJ SLC1A1 VPS13B AGAP1 TMTC2 GMDS AFF1 AEBP2 PTPRG EXOC6B XRN1 FBXL17 LURAP1L ADGRV1 PDZD8 SLCO1B3-SLCO1B7
GOLGB1 HERC4 MARCHF3 PRELID2 PNRC1 PRG2 FOXP1 RPL34 MPRIP LPP ANKHD1 OSBPL10 TMED2 ARID1B HIVEP2 ZSWIM6 BTBD9 N4BP2L2 ANK3 IMMP2L EEF1A1 TGFBR3 RAPGEF2 PMEPA1 PTPRB
RPS24 METTL15 COMMD10 PDE4D DYNC1H1 NKD1 ASH1L RIGI CRY1 RPL38 CALM2 CRIM1 RPL14 WNT2B PGM3 ATF6 PRDX1 SMARCA5 RABGEF1 ASAP1 AHI1 TMEM14B TNFRSF21 SLC9D1 ANTXR2

Decreased expression (100):
- MUC6 (mucin 6, oligomeric mucus/gel-forming (gene/pseudogene))
- NDRG1 (N-myc downstream regulated 1)
- HSPA5 (heat shock protein family A (Hsp70) member 5)
- PTMA (prothymosin alpha)
- TXNIP (thioredoxin interacting protein)
- GAPDH (glyceraldehyde-3-phosphate dehydrogenase)
- ITGA6 (integrin subunit alpha 6)
- PABPC1 (poly(A) binding protein cytoplasmic 1)
- RBPJ (recombination signal binding protein for immunoglobulin kappa J region)
- FTH1 (ferritin heavy chain 1)
- FAM13A (family with sequence similarity 13 member A)
- TNS4 (tensin 4)
- PHLDA1 (pleckstrin homology like domain family A member 1)
- GPRC5A (G protein-coupled receptor class C group 5 member A)
- ANXA2 (annexin A2)
- FLNB (filamin B)
- UBA6 (ubiquitin like modifier activating enzyme 6)
- EZR (ezrin)
- CD46 (CD46 molecule)
- RNF145 (ring finger protein 145)
- NPSR1 (neuropeptide S receptor 1)
- GPHN (gephyrin)
- MED13L (mediator complex subunit 13L)
- ESYT2 (extended synaptotagmin 2)
- GOLGA4 (golgin A4)
- HSPD1 (heat shock protein family D (Hsp60) member 1)
- SETD5 (SET domain containing 5)
- TNFRSF10B (TNF receptor superfamily member 10b)
- PPP2R2A (protein phosphatase 2 regulatory subunit Balpha)
- PPARG (peroxisome proliferator activated receptor gamma)
- MUC5AC (mucin 5AC, oligomeric mucus/gel-forming)
- CEMIP (cell migration inducing hyaluronidase 1)
- ZNF292 (zinc finger protein 292)
- MLEC (malectin)
- P4HA1 (prolyl 4-hydroxylase subunit alpha 1)
- CCNY (cyclin Y)
- PTBP3 (polypyrimidine tract binding protein 3)
- HMGA1 (high mobility group AT-hook 1)
- KRT18 (keratin 18)
- KMT2E (lysine methyltransferase 2E (inactive))
- HSP90AB1 (heat shock protein 90 alpha family class B member 1)
- YWHAZ (tyrosine 3-monooxygenase/tryptophan 5-monooxygenase activation protein zeta)
- SCD (stearoyl-CoA desaturase)
- RAB3GAP1 (RAB3 GTPase activating protein catalytic subunit 1)
- MDM2 (MDM2 proto-oncogene)
- WAC (WW domain containing adaptor with coiled-coil)
- NCOR1 (nuclear receptor corepressor 1)
- CALB1 (calbindin 1)
- NUP58 (nucleoporin 58)
- FOS (Fos proto-oncogene, AP-1 transcription factor subunit)
- PDIA3 (protein disulfide isomerase family A member 3)
- FNBP1L (formin binding protein 1 like)
- SREBF2 (sterol regulatory element binding transcription factor 2)
- DDIT4 (DNA damage inducible transcript 4)
- HSP90B1 (heat shock protein 90 beta family member 1)
- INSIG1 (insulin induced gene 1)
- GCC2 (GRIP and coiled-coil domain containing 2)
- WDR45B (WD repeat domain 45B)
- EPCAM (epithelial cell adhesion molecule)
- IBTK (inhibitor of Bruton tyrosine kinase)
- USP3 (ubiquitin specific peptidase 3)
- RREB1 (ras responsive element binding protein 1)
- SLC7A11 (solute carrier family 7 member 11)
- TPM4 (tropomyosin 4)
- FOSL1 (FOS like 1, AP-1 transcription factor subunit)
- LRRFIP1 (LRR binding FLII interacting protein 1)
- LOC102724023 (glutamine amidotransferase class 1 domain containing 3B)
- ITGB4 (integrin subunit beta 4)
- RAB6A (RAB6A, member RAS oncogene family)
- HMGCS1 (3-hydroxy-3-methylglutaryl-CoA synthase 1)
- SLC35A3 (solute carrier family 35 member A3)
- RBM39 (RNA binding motif protein 39)
- BCAT1 (branched chain amino acid transaminase 1)
- TFG (trafficking from ER to golgi regulator)
- POTEF (POTE ankyrin domain family member F)
- MGAT5 (alpha-1,6-mannosylglycoprotein 6-beta-N-acetylglucosaminyltransferase)
- PERP (p53 apoptosis effector related to PMP22)
- KRT19 (keratin 19)
- CCNL1 (cyclin L1)
- AREG (amphiregulin)
- EXOC1 (exocyst complex component 1)
- CYP51A1 (cytochrome P450 family 51 subfamily A member 1)
- MUC17 (mucin 17, cell surface associated)
- PICALM (phosphatidylinositol binding clathrin assembly protein)
- FBXW7 (F-box and WD repeat domain containing 7)
- ABHD2 (abhydrolase domain containing 2, acylglycerol lipase)
- ELF3 (E74 like ETS transcription factor 3)
- GARS1 (glycyl-tRNA synthetase 1)
- PIGR (polymeric immunoglobulin receptor)
- COPA (coat protein complex I subunit alpha)
- ITPR2 (inositol 1,4,5-trisphosphate receptor type 2)
- TRA2A (transformer 2 alpha homolog)
- PNISR (PNN interacting serine and arginine rich protein)
- UBE2H (ubiquitin conjugating enzyme E2 H)
- PCK1 (phosphoenolpyruvate carboxykinase 1)
- HSD17B12 (hydroxysteroid 17-beta dehydrogenase 12)
- RPS6 (ribosomal protein S6)
- RAP1B (RAP1B, member of RAS oncogene family)
- LGALS4 (galectin 4)
- LRCH1 (leucine rich repeats and calponin homology domain containing 1)

Set: 4EGI-1_LS 180
4EGI-1 perturbation in LS 180 cell line (Tahoe Therapeutics)
